# LJP006 HT29 24H-CGP-60474-10

Organism: Homo sapiens
Source: Enrichr library LINCS L1000 Chem Pert
Set type: genes differentially expressed after treatment with a drug or compound
Resource: https://clue.io/

Up-regulated or higher (176):
TSPAN7, TWIST1, SCP2, CSRP2, IER3, SELENBP1, SERPING1, NR1D2, FGFR4, CARS2, UQCRQ, ITGA7, HMGN3, SSR4, FOLH1, COL18A1, CTSV, MAGEA3, TSPAN6, UQCR11, IFITM1, G0S2, GHR, COLEC12, ATP6V0E2,
CCNB1IP1, STC1, MAGEA6, CFI, NNT, GNAS, TMSB15A, ENOSF1, TPGS2, TSPAN4, SKP1, LRPAP1, TUSC3, MT1X, GADD45B, MEG3, PHGDH, CKB, ANXA5, FOXO4, EHBP1, MFAP5, HTATIP2, ALDH6A1, HLA-DMA,
SLC25A36, TRBC1, ENPP2, MGST3, GFUS, GALNT12, DDOST, HLA-DQB1, CLU, GUSB, GUK1, CTBS, DNM1, CD3D, PRKCB, TSPAN13, PTCH1, NR4A2, HBE1, PLS3, BEX1, BSCL2, FOSB, PDK4, P4HA2,
IFI30, GPX3, DCTD, CALD1, ECHDC3, NENF, BACE2, PDIA5, CD320, MYCN, EPHX1, CCN1, IGFBP2, PDCD6, FOS, NQO2, PCOLCE2, COXFA4L2, DYNLT3, LEF1, EGFL6, ATF3, ALDH1A2, FGG, EIF1AY,
AP3S1, TPP1, NR4A1, ZBTB38, FOLR1, EPCAM, SLPI, GSTP1, HLA-C, HGF, IFI6, CDKN2A, RBP1, CDKN1C, SDC2, PYCR1, SAT1, SELENOP, ASAH1, MSX1, DUSP22, CTSB, P4HTM, FXYD2, TTC3,
MAOA, SMARCA4, RABGAP1L, SNHG32, UQCRH, ANK3, RRAGD, TCF4, ITM2A, ADH1B, CTSL, PSMB9, SERPINF1, ASPN, TENT5A, ADAMTS1, APLP2, NTS, POLR2L, LGMN, IL13RA2, EGR1, MXRA7, IFITM2, GBP1,
LYN, GSN, NDUFA1, AAMDC, BSG, CCL5, IFITM3, ADD3, TIMP3, ATP1B3, ECM1, PLA2G2A, MT1F, MT1G, ME1, LAMP1, VAMP7, UCHL1, CCN2, CHI3L1, ECHDC2, MFAP2, IL6, LAMC1, MT1M,
PHKB

Down-regulated or lower (94):
ACTG2, ADNP, ADRM1, AKR1B10, AMIGO2, ATP1B1, BASP1, CCNA2, CCNB2, CDC20, CDC42EP3, CEACAM5, CHEK2, CLTA, CLTC, CPA3, CSE1L, CSTF1, CTBP2, DDX10, DDX3X, DNAJB1, EAPP, EIF6, ENC1,
FEN1, FERMT1, G3BP1, GCLC, GPX2, GRWD1, H2AX, HOXA10, HPGD, HSPA8, HSPH1, IFI16, IMP3, ITGA6, JCHAIN, KEAP1, KLK6, KRT15, KRT23, LASP1, LTF, MREG, MYBL1, NAT1, NET1,
NMI, NOP56, NOTCH2, NRIP1, NUSAP1, PCNA, PDE4B, PHF20, PLEKHF2, PPP3CA, PSMD11, PTPRE, RAE1, RIN2, RNF139, RNPS1, RRM2, S100A8, SCAND1, SFN, SHB, SLC12A2, SLC16A3, SLC38A2, SPINK1,
SUV39H1, SYNCRIP, TFAP2C, TIMM9, TIPARP, TMEM97, TOB2, TOX3, TRIM2, TXLNA, TXNDC9, UBE2C, UBE2I, UMPS, USP1, USP22, WNT5A, XBP1, ZHX2
